Organism: Homo sapiens
Source: Enrichr library LINCS L1000 Chem Pert
Set type: genes differentially expressed after treatment with a drug or compound
Resource: https://clue.io/

Up-regulated or higher (6):
ATP6V0C C6orf62 DNAH3 RAD50 SMARCD2 ZNF862

Down-regulated or lower (3):
- APMAP (adipocyte plasma membrane associated protein)
- PUS7L (pseudouridine synthase 7 like)
- WWC2 (WW and C2 domain containing 2)

Gene list: CPC015 MCF7 6H-emd 386088 hydrochloride-10.0
